Set: SA-1460008
Species: Homo sapiens
Database: Harmonizome dataset LINCS L1000 CMAP Chemical Perturbation Consensus Signatures
Set type: small molecule perturbation
Association: gene-small molecule associations by differential expression of gene following small molecule perturbation
Measurement: gene expression by L1000 assay

Increased expression (2):
EPHB2, NOX1
